Set: SEW-2871
Species: Homo sapiens
Database: Enrichr library LINCS L1000 Chem Pert Consensus Sigs
Set type: genes differentially expressed after treatment with a drug or compound
Resource: https://maayanlab.cloud/sigcom-lincs/#/Download

Up-regulated or higher (247):
SMTN, TARP, IGFBP4, GATA2, CCL8, FGL2, CD8A, SETBP1, ALDH1A2, CTSZ, MS4A6A, CCNB1, TNFRSF1B, ACTG2, MX1, CCN2, MEIS2, RIMBP2, EDNRA, ESR1, ICAM2, HEBP2, MLPH, ISG15, OAS2,
IGF1, ARHGDIA, AOC1, CEACAM1, PLN, OGN, OAS3, SPATS2L, INSM1, ZNF706, CNN1, NOLC1, CCL5, ARHGEF10, BASP1, MTERF3, PLK2, GATA6, LAMB1, CD40, FRMD4B, BCHE, CDH1, PRKD2, PEG3,
PCP4, TNFSF10, MCM6, LTBP4, CXCL1, NSG1, ATF5, MAFB, CUX2, ISL1, ZNF331, RAB8A, NKG7, HSD11B2, VPS28, MMP12, CENPF, LITAF, OSR2, CXCL14, PLCG2, RAMP1, GPATCH8, GAS1, STAB1,
ARG2, ANXA3, TMEM176B, HOXC6, GAL, IFITM1, ADGRG6, PROCR, MAD1L1, KLF10, NBL1, FRZB, OLFML1, CHGB, PER2, COCH, BLNK, NINL, FBXO21, ASAP2, THBS1, CAPN6, ZNF652, PLTP, TMC5,
PKP2, OASL, AFF1, PALMD, PTPRN2, TACC2, CRIP1, MFAP4, AEBP1, ALDH1A1, CEP57, PLAC8, PXMP2, SORD, FMOD, SNRPF, PWP1, TGFB3, CTNND1, GALNT6, CASP10, TMEM176A, CD200, TBC1D1, ZNF423,
ATP2A3, CDA, ADAMDEC1, CXCL12, CD14, IFIT1, MPDZ, CCNB2, HSPB1, CXCL11, C7, CCNF, FCGRT, ALDH2, LRBA, LPAR6, TCF21, ANGPT2, DNAJC12, SERPING1, POU2AF1, KRT1, NDN, OLFML3, TESC,
RARRES2, TRAF5, HSPG2, RGS5, TBCD, CTSC, MATN2, PRELP, LAMP5, AURKA, SERPINB1, RSAD2, NR2F2, CORO1A, GUCY1A1, NPY, TSPAN8, LGALS3BP, MXRA5, ABCF1, GULP1, C1QA, LCK, MECOM, PROM1,
NUP205, KLHL23, S100A9, RNASET2, PTGER3, PRPF4, TSPAN4, SRC, ANO1, SAMSN1, NAALAD2, CDKN2C, DEFB1, TRIP13, ERG, PDZD8, STUB1, HERC5, ADIRF, SLC44A4, TYROBP, CDC42SE1, MZT2A, C2CD5, GPRASP1,
NBEA, SLPI, NELL2, IFI27, FCER1G, PGAM1, WASHC4, SEMA3F, IGF2BP3, ARHGDIB, SIK1, ARHGEF3, VAMP8, PLVAP, MKI67, HNRNPD, IFIT3, CTSS, DNMBP, ITPR1, SNRPB, FABP5, IL1B, PRSS3, ETS2,
CTSK, PYCARD, FERMT1, ABL1, THSD7A, DYNC2H1, MEIS1, ACOT9, COL4A5, POLR2I, TMEM131, G0S2, CD93, PDE2A, SCRN1, NME4, USP7, CTSH, KIF20A, OAS1, THBD, PLBD1

Down-regulated or lower (247):
ABCC3, ACSL1, ACTR10, ACYP2, ADAM12, ADAM9, AGT, AKAP1, AKR1C1, AKR1C2, AKR1C3, ALCAM, ALDH5A1, AMIGO2, ANKRD12, ANPEP, ANXA1, APBA2, APOA1, APOB, APOBEC3B, AQP1, AQP4, AREG, ARMCX3,
ASNS, ASPH, ATP10D, ATP13A3, AZGP1, BCL2L13, BEX1, BHLHE41, C4BPA, CA2, CADM1, CANX, CAPN3, CBS, CCL20, CD58, CD59, CDH2, CEMIP, CHAC1, CHI3L1, CHST2, CLC, CLDND1, CLU,
CMTM6, CNIH1, CNN3, COL11A1, COMT, CPD, CRYAB, CYP51A1, DACT1, DAD1, DBI, DDIT4, DEPP1, DGKZ, DHCR7, DNAJA3, DNAJB9, DNAJC6, DOCK10, DOK5, DST, EHD3, EIF5, EMC3, ENAH,
ENO3, EPHX1, EPS8, ERGIC2, FABP4, FABP7, FADS1, FEZ1, FGFR3, FN1, FRY, FTH1, G6PD, GFAP, GGH, GLRX, GOLGA5, GSTA1, GTPBP8, HACD1, HERPUD1, HIRA, HMG20B, HMOX1, HOPX,
HSPA8, ID4, IDI1, IFNGR1, IGFBP5, IKBKE, IL6R, IL7R, IPO13, IRS2, ITGA3, ITGAV, ITGBL1, ITPKB, KCNJ2, KCNS3, KLHL2, KLHL24, KRT23, KRT7, KTN1, LAPTM4B, LBH, LIF, LIMCH1,
LMO3, LMO4, LOX, LTBP3, LY75, MAGEA3, MAGEA6, MAMLD1, MAP3K7CL, MAPK1, MBNL2, MET, MFGE8, MSMO1, MT1M, MT3, MYBPC1, NACC2, NBPF10, NDRG1, NDRG2, NINJ2, NQO1, NTRK2, NUP85,
OSMR, OXTR, PCDH17, PCK2, PCSK5, PDE4DIP, PDGFC, PEA15, PHLDA2, PIEZO2, PKM, PLAAT3, PLAT, PLEKHB1, PLIN3, PLOD2, PMP22, POSTN, PRAME, PSAT1, PSEN1, PSG5, PTGS2, PTPRZ1, PTX3,
QKI, RAB29, RAD23B, RAP2A, RASSF2, RCAN1, RDH11, RHOBTB3, RNFT1, ROPN1B, RUNX1, S100B, SC5D, SCD, SCRG1, SEC13, SEMA5A, SERP1, SERPINE2, SFTPA2, SGK1, SLC1A3, SLC26A2, SLC30A1, SLC33A1,
SLC34A2, SLC38A2, SLC39A14, SLC4A4, SLC7A11, SOX10, SPINK2, SPRED2, SPTSSA, SQLE, SQSTM1, ST3GAL5, STC2, STEAP3, TCTA, TF, TIMP3, TKT, TLE2, TLE4, TMED5, TMEM165, TMEM259, TMEM41B, TMT1A,
TNC, TNFRSF11B, TNIK, TNNC1, TP53BP2, TRAM1, TRIB2, TRIM2, TSC22D1, TSC22D3, TST, TUBB6, UFM1, USO1, VAMP1, VTCN1, WNT5A, XYLT1, ZBTB18, ZCCHC24, ZNF189, ZNF281
